Organism: Homo sapiens
Source: Harmonizome dataset LINCS L1000 CMAP Signatures of Differentially Expressed Genes for Small Molecules
Set type: small molecule perturbation
Association: gene-small molecule associations by differential expression of gene following small molecule perturbation
Measurement: gene expression by L1000 assay

Increased expression (71):
- 1060P11.3
- AAMDC (adipogenesis associated Mth938 domain containing)
- ABAT (4-aminobutyrate aminotransferase)
- ADD3 (adducin 3)
- ALDOC (aldolase, fructose-bisphosphate C)
- ARHGEF4 (Rho guanine nucleotide exchange factor 4)
- ATP6V1D (ATPase H+ transporting V1 subunit D)
- AZGP1 (alpha-2-glycoprotein 1, zinc-binding)
- BZW2 (basic leucine zipper and W2 domains 2)
- CALD1 (caldesmon 1)
- CALM1 (calmodulin 1)
- CAP1 (cyclase associated actin cytoskeleton regulatory protein 1)
- CCND3 (cyclin D3)
- CEACAM5 (CEA cell adhesion molecule 5)
- CPB1 (carboxypeptidase B1)
- CYB5R1 (cytochrome b5 reductase 1)
- DAB2 (DAB adaptor protein 2)
- DGKA (diacylglycerol kinase alpha)
- DNAJB1 (DnaJ heat shock protein family (Hsp40) member B1)
- DPYSL2 (dihydropyrimidinase like 2)
- EHD3 (EH domain containing 3)
- F13A1 (coagulation factor XIII A chain)
- GALNT3 (polypeptide N-acetylgalactosaminyltransferase 3)
- GATA6 (GATA binding protein 6)
- GNAI2 (G protein subunit alpha i2)
- HBB (hemoglobin subunit beta)
- IDI1 (isopentenyl-diphosphate delta isomerase 1)
- IFT57 (intraflagellar transport 57)
- IGFBP5 (insulin like growth factor binding protein 5)
- ITM2A (integral membrane protein 2A)
- MAGEA3 (MAGE family member A3)
- MAGEA6 (MAGE family member A6)
- ME1 (malic enzyme 1)
- MICAL2 (microtubule associated monooxygenase, calponin and LIM domain containing 2)
- NOSIP (nitric oxide synthase interacting protein)
- PBXIP1 (PBX homeobox interacting protein 1)
- PDGFRA (platelet derived growth factor receptor alpha)
- PDPK1 (3-phosphoinositide dependent protein kinase 1)
- PLA2G15 (phospholipase A2 group XV)
- PRSS3 (serine protease 3)
- PTGDS (prostaglandin D2 synthase)
- RAP1GAP (RAP1 GTPase activating protein)
- RECK (reversion inducing cysteine rich protein with kazal motifs)
- ROGDI (rogdi atypical leucine zipper)
- S100A8 (S100 calcium binding protein A8)
- S100A9 (S100 calcium binding protein A9)
- SEPTIN6 (septin 6)
- SERPINE2 (serpin family E member 2)
- SGK1 (serum/glucocorticoid regulated kinase 1)
- SLC24A3 (solute carrier family 24 member 3)
- SLC25A4 (solute carrier family 25 member 4)
- SOSTDC1 (sclerostin domain containing 1)
- SOX11 (SRY-box transcription factor 11)
- SPARC (secreted protein acidic and cysteine rich)
- SSBP2 (single stranded DNA binding protein 2)
- ST6GALNAC5 (ST6 N-acetylgalactosaminide alpha-2,6-sialyltransferase 5)
- STX7 (syntaxin 7)
- TBPL1 (TATA-box binding protein like 1)
- TIMP3 (TIMP metallopeptidase inhibitor 3)
- TIPARP (TCDD inducible poly(ADP-ribose) polymerase)
- TLE4 (TLE family member 4, transcriptional corepressor)
- TMSB15A (thymosin beta 15A)
- TSPAN13 (tetraspanin 13)
- TSPAN7 (tetraspanin 7)
- TSPYL5 (TSPY like 5)
- TUBA1A (tubulin alpha 1a)
- UCP2 (uncoupling protein 2)
- WDTC1 (WD and tetratricopeptide repeats 1)
- WIPI1 (WD repeat domain, phosphoinositide interacting 1)
- WLS (Wnt ligand secretion mediator)
- ZDHHC11 (zDHHC palmitoyltransferase 11)

Decreased expression (61):
ABL1 ADM BIRC3 C6orf62 CEBPD COL18A1 COL6A2 CSGALNACT1 DDB2 DDIT4 EMP3 FOSL1 FXYD2 HERC6 HOXA10 ID3 IDO1 IFI35 IGFBP1 IGKC ISG15 JADE2 KEAP1 MARCKS MCTP1
MET NBN NETO2 NMI NRIP1 NUP62 OBSL1 OLFML2B PAX8 PDGFA PECAM1 PIR PLK1 PSMB8 RCN1 RPL27A RPL37A RPL38 RPS11 SFN SLAMF7 SLC16A3 SLC35F2 SMAD3 SNRPE
SUV39H1 THBS1 TIMM13 TLCD3A TSC22D1 TSPAN4 USP22 VOPP1 VWF YWHAE ZBTB38

Gene set: BRD-K69840642_HDAC6 inhibitor ISOX_HEC108_6.0_h_10.0_um
